TRPM2 knockdown 96h HEPG2
Homo sapiens, Enrichr library L1000 Kinase and GPCR Perturbations

Set type: genes differentially expressed after knockdown, knockout, mutation or overexpression of the named gene
Resource: https://clue.io/

Up-regulated or higher (300):
TRAF3IP2, PRKAA1, DLGAP2, TTC4, CNTN5, PMS2P4, TP63, WDR62, NR2C1, SORCS3, NACA, KIAA1654, HSD3B2, GPR85, C2orf68, ADRA1A, PLA2G2F, ARL15, ASB8, ARHGEF15, TESPA1, ZNF157, ABCA5, RFPL1, HESX1,
EXOG, RPL17, IL5RA, DKFZP434C153, NYX, DIAPH3, GNRH1, HSD17B6, RSPH6A, PTPRJ, PKN2, LOC100130331, RAPSN, ZNF770, OR7E87P, CCDC177, KRT8, ZNF81, TXLNG, ZNF695, OR2F2, ASMTL-AS1, ADGB, MAGIX, MCRS1,
CYP2D6, USP27X, GFM1, ZNF225, CLEC4A, GHR, RIN3, CRELD1, B3GALT5, RTEL1, PRKAG2, GIT2, MAP3K20, MSMB, ABI3BP, CAMK1G, GLE1, RAB9BP1, TLE5, LOC100507164, MED25, RPH3A, GPR87, OSR2, TNFRSF9,
DNAH7, GPX5, LAMB4, PGM5, KRT4, KIAA0319, COL9A1, MED14, GAB1, VHL, NPY6RP, CDC14A, SOX21, PUF60, PPBPP2, SULF1, OR1A2, PHC3, GKN1, OMP, SH2D3C, MAGEB3, MC2R, RSF1, PCDHGB5,
DMC1, LCN1, HRK, ANP32CP, AFAP1, NAA40, PCNP, TBXA2R, ADGRV1, SPAM1, FLJ21369, SRGAP3, N4BP2L2-IT2, FUT8, FRMPD4, HNRNPA3P1, KLRG1, SYCP1, CA1, FAM135A, CATSPERG, PHAF1, TTLL3, ZNF355P, RPUSD2,
YWHAH-AS1, MAPKAPK5-AS1, RPS2P45, ADAM5, ABCB8, DOK3, LOC100131298, ATF7IP, PPP5C, CDADC1, TOX4, PRMT8, PCDHGA1, AANAT, BRME1, SLC28A2, MGC13053, SHH, KRTAP2-4, KRTAP4-7, TNFSF18, CETN1, RAD52, FOXI1, SIRT5,
TAS2R14, SLC1A3, TLE4, MED31, FAM224A, ZNF80, SLC6A7, OR10H2, RBMY2FP, KIZ, MGC4859, UNC5C, ZSWIM1, FCAR, C8G, PDE6C, TEX12, RERGL, ATP4A, RFX1, LOC100288594, GOLGA6A, PCDHGA3, ENG, DIAPH2-AS1,
DRICH1, IFT54, LPAR4, RAB40AL, TRMT9B, PKD1L1-AS1, UBA5, THAP3, LDHA, LRRTM4, AFDN, ZNF334, MTMR7, NECTIN2, ARMCX4, FCF1, TRMT44, HR44, TEX14, ABCC8, PLA2R1, NMBR, GNGT1, CNNM2, ELOA2,
AGPAT4, ZNF674, PTPN21, H2BC17, MS4A2, RRAGB, CHRND, ANKRD26, COQ2, DOT1L, CDK20, NPBWR2, ZDHHC8BP, YTHDC1, MN1, ZNF287, CNOT4, NEU3, DELE1, CCDC144A, CYP2U1, CROCC, SUSD5, BBS7, CCT8L2,
IFNW1, TNFRSF10D, TREX2, PLXNB2, MAPK4, ADCY10, FHL5, TEX15, NOX3, LMAN1L, PDPR, TIAM2, CYSLTR1, LINC01587, GRIN2A, FAM204A, HRC, CNR2, GRM5, KCNG1, KRTAP9-9, RTF2, TTC22, GPR173, TBX10,
ERCC4, TNNI3, PRY, PRKN, TRIM5, ZNF839, AGBL3, MCF2L2, PPP1R37, TAS2R10, ACOT11, TH, RASA3, HECW1, DESI1, SLC4A10, RASGRP2, EXOSC2, ESS2, IFNA8, ADTRP, HOXA3, EFNA5, LOC100093698, OR52A1,
BTN2A3P, CLCA3P, JRK, ADAMTS20, PITPNM3, FCGR1A, CHRM5, ADAM3A, SYCE1L, PTPRF, CDY1, TRPC5, VENTXP1, GALR1, HTR1B, FKBP8, VAMP5, GLRA3, L3MBTL1, L2HGDH, CDK3, TRPC4, AFF3, FARP2, HTR7

Down-regulated or lower (300):
CES1P1, ENTR1, TSC22D2, OR1A1, ATP2A2, MINDY2, YTHDF2, RPS12, INSIG2, ANXA7, ANKRD36BP2, SLC22A14, KIF5C, TJP2, FZD4, WNT8B, RPS13, DSP, C1orf216, SS18L1, AREL1, KCNC3, RASA1, PEX10, HTR6,
EFCAB11, GDE1, PAH, TVP23B, ATMIN, INPP5K, PPARG, RALGAPA1, NSD3, ERVMER34-1, RABGGTA, PAK2, CXXC1, ASIC4, ZBTB5, SLCO2B1, IQSEC1, SRSF3, GMPPA, RBMS2, STAT3, SDHB, SEPTIN7, SEPTIN4, ESPN,
NAGLU, COX11, DLG4, MAN1A2, CSRP2, SELL, PEX6, DLEU1, CFAP410, GRIK2, KRT10, UNC119B, TRIM3, SRP54, MAZ, APEH, GCNT2, DENND4C, NCAPG2, SLC19A2, TRAV8-3, CCL22, MYL4, RNF41, SLCO5A1,
BFSP2, RPL23A, PPP1R14B, NPY2R, MRPS18A, POLR1G, TBL1Y, UTP11, WDCP, RPL9, CDK4, ZMPSTE24, PPP2R5D, ADAM20, MAGEB4, HMGA1, FAM89B, METAP1, DOLPP1, SUPT16H, HIF1A, KRAS, AEN, ARMCX3, SMARCC1,
EXOSC4, USPL1, FAM171A1, COX7A1, PAPOLA, CTDP1, TUSC2, PGAP6, EEF1A1, TMEM50A, TUBA1A, MSH6, CCNF, RAB3A, DYRK1A, ATP1B3, MAPK1IP1L, CLTC, PPAT, RECQL5, GFPT1, EXOC7, RPS23, ARF4, THRA,
ADRA1B, SLC37A4, FRS3, MRPS12, HSD17B4, TPCN1, NALF2, GABRA6, CTTN, PLD2, APOC2, MTNAP1, DKC1, RPS21, R3HDM1, ATP1A3, LOC100507630, SIX5, CYREN, RPS10, ATP6V0B, PSPN, RPS15A, PHKG2, SET,
MTDH, LYPLA2P1, CRYGD, RALGAPB, OXA1L, CYTH3, RERE, MRM1, SPTB, ENTPD2, RABIF, ITGB5, TMEM184C, ZFHX2, PIK3C2B, PNPO, HCN2, CLTB, CD27, SGPL1, USP6NL, RNF111, COMMD9, MPPED1, APEX2,
WEE1, EPCAM, FOLR2, STAC, SPRING1, WIPI1, RPL7A, INTS15, INPP5J, CT62, GTF2E1, TRIB1, ALS2CL, SLC22A3, TGFBRAP1, KCNK7, DAG1, FAF1, ITSN2, CREB5, ARID1A, GOSR1, CD209, TOLLIP, JPT2,
PVR, TM7SF3, MRPS16, BMI1, GPD2, INSL6, ATP2B3, CLPB, TNNI3K, TNFRSF17, KAT6A, NUMB, TRIM37, LRRC59, UPF3B, P3H1, BICDL1, PIK3R4, BLTP2, ROS1, ADNP, KALRN, SLC6A6, NPTXR, FTL,
RETREG3, CYP1A1, ZNF142, ARMCX6, OGFOD1, PSEN2, RPL23AP53, HMGXB3, PPIP5K1, DSG1, ZCCHC14, MRC2, RCE1, ZFTA, LRP8, IST1, TAOK2, ATP13A2, TRIM27, CCND3, ATOSB, MAPKAPK5, WAC, SLC7A6, OSBPL10,
RPS16, MTNR1B, CCDC93, SUPT20H, EDC3, RPLP1, LYPLA2, CD59, RNF8, TDRD1, LYSET, TSFM, SPHK2, H4C13, UBA1, RPP38, ARCN1, RPS18, FBXO42, NPM1, SRSF8, CNOT9, DLX6, RPL32, HOXB3,
SARAF, ACTL7B, NBR1, RPL41, ZC3H14, GFRA2, PHF2, CAPN7, EIF4EBP2, RANBP10, ZNF358, MYOD1, PHLDB1, CHRNE, RPLP0, TPGS2, MDFI, THTPA, MYB, FN1, NOL6, RETREG2, PACS2, ASCL1, PROS1
